Silenced gene: ATP6V1C1
Species: Homo sapiens
Database: CM4AI KOLF21J CRISPRi Gene Perturbation Atlas, Harmonizome

Up-regulated genes (307):
ABCA4, ABCC11, ABI3, ACE2, ACTL8, ADAM2, ADAM20, ADAMTS9, ADGRE3, AGT, AKIRIN1, ALDH1L2, ALDOB, AMY2A, APBA1, APOBEC1, APOBEC3H, ARHGAP19, ARHGAP30, ARHGEF7, ARL11, ATOH7, ATR, ATXN7L2, BEST2,
BGN, BLOC1S3, BMP1, BMPR1B, BTNL9, C10orf143, C16orf89, C1orf146, C1R, C20orf204, C2CD4B, C9orf43, CALCB, CAPN6, CBLN1, CCDC144A, CCDC177, CCSER2, CD1D, CD2BP2, CD37, CD48, CDH5, CDHR2, CFAP141,
CFAP45, CFD, CGRRF1, CHP2, CHST5, CIITA, CIMAP2, CLEC4C, CLSPN, CNR1, CNTN6, CNTNAP4, COA7, COX6A2, CPA2, CPLANE2, CPXM1, CRTC2, CSMD3, CSTF3, CTTN, CXorf65, CXXC4, CYP2C8, CYP3A43,
CYS1, CYSRT1, DBP, DCAF12, DDB2, DDX4, DDX46, DES, DGKQ, DHX15, DNAJC16, DRC5, DRP2, DSCAM, DUSP15, EBF4, ECT2L, EDAR, EFCAB9, EMCN, EPS15, EPSTI1, ERICH6B, ESX1, ESYT2,
FADS6, FAM209B, FBXL13, FDFT1, FER, FGFR3, FIGNL2, FMO3, FRRS1L, FRYL, FRZB, FXYD2, FZD9, GABRR2, GABRR3, GALNT13, GALR2, GFI1B, GLB1L2, GLO1, GLRA3, GPRC6A, GRK4, GUCY1A1, H2BC1,
HAPLN1, HAS1, HCK, HES4, HMGCR, HMGCS1, HMX3, HRH4, HSPA2, IFI16, IFITM10, IGFL3, IGSF8, IL17C, IL18R1, IL1RAP, INHBC, INHBE, IRF7, ITGB1BP2, KCNE1, KCNJ6, KCNJ8, KEL, KLK3,
KLK6, KMO, KRTDAP, LAMP3, LAMP5, LDB3, LDLR, LMNTD1, LOC124906010, LY6G5C, LY6S, LYG2, LYPD5, MEF2A, MEF2B, MFHAS1, MIEF2, MLIP, MMP2, MRLN, MUC1, MXRA8, MYLK4, NABP1, NALCN,
NBPF14, NCOA4, NIBAN3, NLRP2, NPIPB8, NSL1, NTM, NTRK2, NUDT17, NXPH4, OAF, OR10AG1, OR2A42, OR52A5, OR9H1, OSBPL8, OTOF, PBLD, PCDHB12, PCDHGA12, PCDHGA4, PCDHGA9, PDCD1, PDE7B, PEAR1,
PEG10, PGAM2, PHETA2, PIK3C2A, PIWIL2, PLSCR2, PNMA6F, PNMT, PPP1R21, PRAM1, PRR19, PRR36, PRSS27, PRSS53, PSG3, QRFP, RBBP6, RELN, RHOV, RNF128, RNF133, RNF168, RO60, ROMO1, ROPN1B,
RPN1, RTBDN, S100A14, SAC3D1, SAXO5, SBK3, SCRT1, SCUBE1, SERPINA5, SERPINB1, SFN, SFT2D2, SFTA2, SHC2, SHLD3, SIDT1, SKIC3, SLC11A1, SLC16A13, SLC26A8, SLC2A7, SLC44A4, SLX1A, SMKR1, SNAP25,
SNAP91, SOWAHA, SP100, SP5, SPDYC, SPESP1, SPHK1, SPINT2, SPMAP2L, SPMIP10, SPMIP3, SPP2, ST3GAL4, STARD6, STKLD1, STMND1, STX11, SULT1C4, SULT2A1, SUN1, TECTA, TEX29, TEX48, TM4SF18, TMED6,
TMEM102, TMEM17, TMEM217, TMEM229A, TMEM74B, TMEM79, TMEM97, TMOD1, TMPRSS11D, TNFSF13, TRIM17, TRPC6, TSKU, TTLL13, UACA, UBE2U, USH1G, VCX, VEGFD, VGLL2, VMA22, VSIR, VSTM4, VWF, WFDC8,
YY2, ZNF233, ZNF467, ZNF471, ZNF527, ZNF575, ZNF98
